Organism: Homo sapiens
Source: Enrichr library LINCS L1000 Chem Pert
Set type: genes differentially expressed after treatment with a drug or compound
Resource: https://clue.io/

Up-regulated or higher (99):
- ACKR3 (atypical chemokine receptor 3)
- ALDOA (aldolase, fructose-bisphosphate A)
- ALDOC (aldolase, fructose-bisphosphate C)
- ATF3 (activating transcription factor 3)
- BGN (biglycan)
- BTG1 (BTG anti-proliferation factor 1)
- CACNA2D2 (calcium voltage-gated channel auxiliary subunit alpha2delta 2)
- CCDC85B (coiled-coil domain containing 85B)
- CCDC92 (coiled-coil domain containing 92)
- CCN1 (cellular communication network factor 1)
- CCN2 (cellular communication network factor 2)
- CDH17 (cadherin 17)
- CDKN1A (cyclin dependent kinase inhibitor 1A)
- CEMIP (cell migration inducing hyaluronidase 1)
- CIRBP (cold inducible RNA binding protein)
- CKB (creatine kinase B)
- CR2 (complement C3d receptor 2)
- CREG1 (cellular repressor of E1A stimulated genes 1)
- CRIP1 (cysteine rich protein 1)
- CRISPLD2 (cysteine rich secretory protein LCCL domain containing 2)
- CXCL11 (C-X-C motif chemokine ligand 11)
- CXCL13 (C-X-C motif chemokine ligand 13)
- CYFIP2 (cytoplasmic FMR1 interacting protein 2)
- CYP1B1 (cytochrome P450 family 1 subfamily B member 1)
- DACH1 (dachshund family transcription factor 1)
- DNAJC6 (DnaJ heat shock protein family (Hsp40) member C6)
- DUSP1 (dual specificity phosphatase 1)
- DUSP5 (dual specificity phosphatase 5)
- DUSP6 (dual specificity phosphatase 6)
- ENPP4 (ectonucleotide pyrophosphatase/phosphodiesterase 4)
- FAM171A1 (family with sequence similarity 171 member A1)
- FOLR1 (folate receptor alpha)
- FOSB (FosB proto-oncogene, AP-1 transcription factor subunit)
- GADD45B (growth arrest and DNA damage inducible beta)
- GNAI1 (G protein subunit alpha i1)
- GRN (granulin precursor)
- H1-2 (H1.2 linker histone, cluster member)
- H2AC11 (H2A clustered histone 11)
- H2AC25 (H2A clustered histone 25)
- H2AC6 (H2A clustered histone 6)
- H2BC12 (H2B clustered histone 12)
- H2BC12L (H2B clustered histone 12 like)
- H2BC21 (H2B clustered histone 21)
- H2BC4 (H2B clustered histone 4)
- H2BC5 (H2B clustered histone 5)
- H2BC6 (H2B clustered histone 6)
- H2BC7 (H2B clustered histone 7)
- H2BC9 (H2B clustered histone 9)
- H3C10 (H3 clustered histone 10)
- H4C8 (H4 clustered histone 8)
- HEPH (hephaestin)
- IFI27 (interferon alpha inducible protein 27)
- IFI6 (interferon alpha inducible protein 6)
- IGKV1-5 (immunoglobulin kappa variable 1-5)
- IRF7 (interferon regulatory factor 7)
- ITM2C (integral membrane protein 2C)
- JUND (JunD proto-oncogene, AP-1 transcription factor subunit)
- LGMN (legumain)
- LRP4 (LDL receptor related protein 4)
- MAN2B1 (mannosidase alpha class 2B member 1)
- MARCKSL1 (MARCKS like 1)
- MCOLN1 (mucolipin TRP cation channel 1)
- METRN (meteorin, glial cell differentiation regulator)
- MMP1 (matrix metallopeptidase 1)
- MMP12 (matrix metallopeptidase 12)
- MMP3 (matrix metallopeptidase 3)
- MTSS1 (MTSS I-BAR domain containing 1)
- MYO1B (myosin IB)
- NEBL (nebulette)
- NELL2 (neural EGFL like 2)
- NEU1 (neuraminidase 1)
- NR4A3 (nuclear receptor subfamily 4 group A member 3)
- OAT (ornithine aminotransferase)
- PALLD (palladin, cytoskeletal associated protein)
- PBX3 (PBX homeobox 3)
- PCDH9 (protocadherin 9)
- PCYOX1L (prenylcysteine oxidase 1 like)
- PEG3 (paternally expressed 3)
- PLCB4 (phospholipase C beta 4)
- PNKP (polynucleotide kinase 3'-phosphatase)
- PRKACB (protein kinase cAMP-activated catalytic subunit beta)
- PRKAR2B (protein kinase cAMP-dependent type II regulatory subunit beta)
- PTP4A1 (protein tyrosine phosphatase 4A1)
- RHOB (ras homolog family member B)
- RTN3 (reticulon 3)
- SAT1 (spermidine/spermine N1-acetyltransferase 1)
- SF1 (splicing factor 1)
- SIK1 (salt inducible kinase 1)
- SLC25A4 (solute carrier family 25 member 4)
- SRSF11 (serine and arginine rich splicing factor 11)
- STXBP1 (syntaxin binding protein 1)
- THBS1 (thrombospondin 1)
- TM7SF2 (transmembrane 7 superfamily member 2)
- TOB2 (transducer of ERBB2, 2)
- TPPP3 (tubulin polymerization promoting protein family member 3)
- TXNIP (thioredoxin interacting protein)
- VCL (vinculin)
- WASHC4 (WASH complex subunit 4)
- ZFP36 (ZFP36 zinc finger CCCH-type)

Down-regulated or lower (103):
- ADGRG1 (adhesion G protein-coupled receptor G1)
- ALDH1A3 (aldehyde dehydrogenase 1 family member A3)
- AMIGO2 (adhesion molecule with Ig like domain 2)
- ANP32A (acidic nuclear phosphoprotein 32 family member A)
- ANP32E (acidic nuclear phosphoprotein 32 family member E)
- APOC2 (apolipoprotein C2)
- ARHGDIB (Rho GDP dissociation inhibitor beta)
- B4GALT5 (beta-1,4-galactosyltransferase 5)
- BHLHE41 (basic helix-loop-helix family member e41)
- BID (BH3 interacting domain death agonist)
- BPIFA1 (BPI fold containing family A member 1)
- C3 (complement C3)
- CBR3 (carbonyl reductase 3)
- CDK4 (cyclin dependent kinase 4)
- CHIT1 (chitinase 1)
- CLEC2B (C-type lectin domain family 2 member B)
- COL1A2 (collagen type I alpha 2 chain)
- COL4A1 (collagen type IV alpha 1 chain)
- COPS7A (COP9 signalosome subunit 7A)
- CRYBG1 (crystallin beta-gamma domain containing 1)
- DBI (diazepam binding inhibitor, acyl-CoA binding protein)
- DOK5 (docking protein 5)
- EMG1 (EMG1 N1-specific pseudouridine methyltransferase)
- ESR1 (estrogen receptor 1)
- FIS1 (fission, mitochondrial 1)
- FOXM1 (forkhead box M1)
- GALNT12 (polypeptide N-acetylgalactosaminyltransferase 12)
- GGCT (gamma-glutamylcyclotransferase)
- GPX3 (glutathione peroxidase 3)
- HMGA2 (high mobility group AT-hook 2)
- HOPX (HOP homeobox)
- HOXB2 (homeobox B2)
- HSPB1 (heat shock protein family B (small) member 1)
- IFI16 (interferon gamma inducible protein 16)
- IGF2BP3 (insulin like growth factor 2 mRNA binding protein 3)
- IGFBP3 (insulin like growth factor binding protein 3)
- IGFBP6 (insulin like growth factor binding protein 6)
- IGFBP7 (insulin like growth factor binding protein 7)
- IL1B (interleukin 1 beta)
- IL1RN (interleukin 1 receptor antagonist)
- INPP4B (inositol polyphosphate-4-phosphatase type II B)
- JADE2 (jade family PHD finger 2)
- KLK10 (kallikrein related peptidase 10)
- KLK11 (kallikrein related peptidase 11)
- KRT18 (keratin 18)
- LEF1 (lymphoid enhancer binding factor 1)
- LMNB1 (lamin B1)
- LMO4 (LIM domain only 4)
- LRRC17 (leucine rich repeat containing 17)
- MAPK13 (mitogen-activated protein kinase 13)
- MDK (midkine)
- MELK (maternal embryonic leucine zipper kinase)
- MGP (matrix Gla protein)
- MKI67 (marker of proliferation Ki-67)
- MLLT11 (MLLT11 transcription factor 7 cofactor)
- MLPH (melanophilin)
- MMP14 (matrix metallopeptidase 14)
- MYOF (myoferlin)
- NET1 (neuroepithelial cell transforming 1)
- NIBAN1 (niban apoptosis regulator 1)
- NME4 (NME/NM23 nucleoside diphosphate kinase 4)
- NMI (N-myc and STAT interactor)
- NT5DC2 (5'-nucleotidase domain containing 2)
- NT5E (5'-nucleotidase ecto)
- PACSIN3 (protein kinase C and casein kinase substrate in neurons 3)
- PCLAF (PCNA clamp associated factor)
- PDAP1 (PDGFA associated protein 1)
- PDLIM1 (PDZ and LIM domain 1)
- PLEKHA5 (pleckstrin homology domain containing A5)
- PLK1 (polo like kinase 1)
- POLE2 (DNA polymerase epsilon 2, accessory subunit)
- POSTN (periostin)
- PPP1R3C (protein phosphatase 1 regulatory subunit 3C)
- PRKCD (protein kinase C delta)
- PSMB8 (proteasome 20S subunit beta 8)
- RAB25 (RAB25, member RAS oncogene family)
- RAB38 (RAB38, member RAS oncogene family)
- RAD23B (RAD23 nucleotide excision repair protein B)
- RAD51AP1 (RAD51 associated protein 1)
- RBM47 (RNA binding motif protein 47)
- RDX (radixin)
- RGS5 (regulator of G protein signaling 5)
- S100A2 (S100 calcium binding protein A2)
- S100A4 (S100 calcium binding protein A4)
- SLC7A5 (solute carrier family 7 member 5)
- SMARCC1 (SWI/SNF related BAF chromatin remodeling complex subunit C1)
- SORBS3 (sorbin and SH3 domain containing 3)
- SPARC (secreted protein acidic and cysteine rich)
- SPARCL1 (SPARC like 1)
- STMN1 (stathmin 1)
- SUV39H1 (SUV39H1 histone lysine methyltransferase)
- TENT4A (terminal nucleotidyltransferase 4A)
- TFPI2 (tissue factor pathway inhibitor 2)
- THBS2 (thrombospondin 2)
- TOP2A (DNA topoisomerase II alpha)
- TPBG (trophoblast glycoprotein)
- TUSC3 (tumor suppressor candidate 3)
- VCAN (versican)
- VGLL4 (vestigial like family member 4)
- VSIG4 (V-set and immunoglobulin domain containing 4)
- VTCN1 (V-set domain containing T cell activation inhibitor 1)
- ZFP36L1 (ZFP36 like 1 zinc finger CCCH-type)
- ZHX2 (zinc fingers and homeoboxes 2)

Set: LJP008 PC3 24H-I-BET151-1.11
